Gene set: ILK (Epidermis) Hair follicle bulge stem cell Knockout 21 day old epidermis GSE68846
Species: Mus musculus
Database: Enrichr library RNA-Seq Disease Gene and Drug Signatures from GEO
Study: GSE68846
Set type: genes differentially expressed between conditions of a GEO RNA-seq study
Resource: http://www.ncbi.nlm.nih.gov/geo/

Up-regulated or higher (499):
F2rl1 Dag1 mt-Co2 Anxa2 Hs2st1 Rgs1 Tcp1 Cpne8 Fxyd5 BC100530 Rpl36a Srgn Gas1 Mcl1 Snx5 mt-Atp6 Zeb2 Hsp90ab1 Acvr1b Atxn1 mt-Atp8 Ybx1 Lrrc58 Msn Cd44
Tuba1c Spred1 Nedd9 Spint1 Kmt2e Ptbp3 Zfp207 Il1b Eef1b2 Rac1 Npm1 Jmjd1c Dazap2 Fosb Cmah Rin2 Ptbp1 mt-Cytb Ezr Runx1 Ccr2 Lmna Itga3 Ntn4 Caprin1
Gm5641 Gdi2 Sgk1 Rpl39 Rpl10a Tnks2 Pten Tnc Luzp1 Tnpo1 Tpm3 Cltc Ldha Glg1 Ep300 Rpl23a Lrrc75b Ctsl Lilrb4a Rpl8 Adgre1 Fam120a Il1rn Epcam Anxa5
Hnrnpa3 Ddx5 Gm15427 S100a11 Ctss Fmnl2 Afdn Slc7a8 Cct2 Hdlbp Mt2 Perp Ppp1cb Tsc22d1 Rpl4 Vsnl1 Rps12l1 Ftl1 Itprid2 Rps18 Ddit4 Sgpp1 Pitpna Atp1b3 Ahnak
Arf3 Timp3 Slc25a5 Slc29a3 Gm10275 Tanc2 Qki Crebbp Aplp2 Btg1 Laptm5 Hnrnpu Nfe2l2 Cdc42 Enpp1 H2-M2 Slc43a2 Itgax Ccdc50 Ctsz Ywhaz Glud1 Pdia3 Rpl3 Rbm3
Myadm Mafb Serinc3 Amotl1 Pkp1 Prpf19 Matn2 Plp2 Rps4x Krt6a Kdm2a Myh9 Bnc1 Arf1 Anpep Krt79 Col12a1 Calm2 mt-Nd1 Rpl30 Ehd2 Ybx3 Eif4a1 Slc3a2 Ephb3
Hspa8 Rps9 Fyco1 Sox9 Ctnnb1 Kpnb1 Prpf8 Hsp90b1 Sirpa Pappa Apobec1 H2az1 Cnot1 Rps2 Tmsb4x Flnb Cab39 Krt17 Mmp12 App Slc23a2 Prpf38b Nucleolin Chd9 Ehd3
Csf2ra Rps8 Ptp4a2 Fabp5 Rpl41 Fth1 Papola Cnbp Ece1 Heg1 Socs3 Rap1a Rhoa mt-Co3 Nras Pak1 Pla2g7 Actr2 Smoc2 Tcf20 Igf1 mt-Nd4 Tpt1-ps3 Steap4 Trp63
Wnk1 Fcgr2b Jag1 Capns1 Vim Nars1 Snai2 Lrrfip1 Slc2a1 Lrp1 Akap13 Rps6 Cttnbp2nl Pmepa1 Rack1 Clic4 Usf3 Rtn4 Pabpc1 Son Huwe1 Rpl38 Itgam Csf2rb Ca12
Ywhae Ctsh Tubb5 Man2a1 Emp1 Psat1 Sub1 Ifi30 Atp6ap1 Rpl10-ps3 Rpl36al Nedd4 Mbd2 Shisa2 Eif3a Iqgap1 Ube2d3 Fryl Mrc1 Eef2 Gm28661 Fn1 Lpp Cst3 Flrt3
Prrc2c Prdx1 Fam167a Nfix Fermt1 Setd5 Cyb5r3 Sh3glb1 Purb Rpl19 Cstb Canx Lrig1 P3h2 Grn Ctsb Il17ra Vdr Plek Kcnj15 Tns3 Cxcl14 Cxcl16 Gna13 Mlec
Hipk1 Rps23-ps1 Krt14 Nhsl1 Hnrnpa2b1 Eif4g2 Ccl9 Rps3a1 Cbl Capzb H2-D1 Itih5 Tgfbi Arpc5 Hnrnpab Atp5f1b Bmpr2 Setd2 Mob1a Lcp1 Clk1 Tab2 Cdk6 Dnajb1 Emb
Tpm2 Rps29 Chchd2 Ctdsp2 Stat3 Trps1 Selenop Cald1 B2m Zyx Ndrg2 Hnrnpf Rps16 Ddx17 Angptl4 Atf7 Gja1 Sfrp1 Thbs1 Cybb C1qc Rpl5 Rgs2 Mapk14 H2-Aa
Sdc1 Arhgdib Fgfr1 Ltbp4 Pnp Rps17 Mtrnr2l7 Rps25 Eef1g Gjb2 Cfl1 Reep5 Calr Cd53 C1qb Lilrb4b Rpl15 Egr1 H2-K1 Adgra3 Irf2bp2 Hspa5 Srsf5 Rpl18a Tmed9
Tpt1 Actg1 Atf3 Postn Rflnb Dync1h1 Ankrd11 Jun Cpe Mrfap1 Hnrnph1 Ilrun H2-Eb1 Tubb6 Capn2 Nfat5 Chd4 Gatad2b Rpl23 Vdac1 Eif4b Ifitm3 Ucp2 Itm2b Lamp1
Palmd Krt5 Stfa3 Scarb2 Arl4c H3f3b Fos Psme1 Rps3 Dusp1 Gm15500 Sfn Tagln2 Atp6v1a C3ar1 Aldoa Tpm4 Cd74 Map3k20 Marcks Ppia Lama3 Lyz2 H2-Ab1 Ywhah
Flna Ptprc Syne2 Pgam1 Pon2 Csnk1a1 Fhip2b Cox7a2l Csf1r Ptma Tuba1b Zfp36l2 Hspa4 Wdr26 Dnaja1 Calm1 Picalm Eif3c Dsg2 Ddx3x Havcr2 Arpc1b mt-Nd6 Actr3 Filip1l
S100a6 Klf6 Rab7 Atp5f1a Psap Dusp6 Gapdh Alcam Rbbp6 Brd2 Bnc2 Pik3r1 Rpl7 Brd4 Skil Mapre1 Map4 mt-Co1 Eno1 Rps27 Rpsa Dbi Zfp36 Serbp1 Itgb1
P4hb Rpl6 Serp1 Sprr2a2 Hspa4l Ssr3 Arhgdia Plbd1 Sh3pxd2a Rpl7a Fcer1g Ctsc Rpl13 Tpm1 Anxa1 Zfp106 Mtpn Hbp1 Csrp1 Lima1 Eef1a1 Sema6a Slc7a2 Slc25a3 Pgk1
Ubap2l Osmr Ly6e Dsp Rpl31-ps8 Srsf2 Reep3 Cavin1 Uba1 Srrm2 Coro1c Sun2 Iffo2 Gns Itga6 Ywhab Macf1 Atp1a1 Zfp36l1 Pkm Sdcbp Mpeg1 Rplp0 Hmcn1

Down-regulated or lower (498):
Cimip5, Pclaf, 3110070M22Rik, Bkgd, 9930111J21Rik2, Ablim1, AC132444, AC182748, Acer3, Ackr3, Ackr4, Acot1, Acp3, Acsl1, Acvr2a, Adamts17, Adamtsl4, Adcy1, Adgrg6, Adh7, Aff3, Ahnak2, AI661453, Aig1, Aktip,
Alox8, Anapc10, Angptl7, Ankrd12, Ano1, Anxa8, Arhgap12, Arhgap29, Arhgap5, Arl4a, Armcx3, Arrdc3, Aspn, Atad2, Atp2b4, Atxn10, Bicd1, Bicd2, Bmp3, Boc, Bsn, C1qtnf12, Cachd1, Cacna1c, Cacna1e,
Cacna2d4, Cadm1, Calml3, Camk4, Camsap3, Caps2, Cat, Cbr4, Ccdc186, Ccdc25, Cck, Ccl27a, Ccl27b, Ccn1, Ccn2, Ccnd1, Cd24a, Cd34, Cd47, Cd55, Cdc25b, Cdh1, Cdh13, Cdon, Cenpc1,
Cep295, Cgnl1, Chat, Rnf227, Chl1, Cimip2a, Cited2, Ckmt1, Clca3a2, Cnksr2, Cobl, Cog7, Col8a2, Cpa6, Crim1, Crispld1, Cttnbp2, Cyb5r1, Cyp1b1, Nopchap1, Daam1, Dapl1, Dcbld2, Dek, Dhx16,
Dkk3, Dlec1, Dlg2, Dlx3, Dmd, Dmkn, Dnajb4, Dpyd, Dsc3, Dscc1, Dsg1a, Dsg1b, Dsg3, Dst, Duoxa1, Dynll1, Zfp764l1, Ednra, Eef1d, Efemp1, Egfl6, Egfr, Ehbp1, Eif3e, Eml2,
Epha4, Ephx1, Ereg, Esyt3, Evpl, Exph5, F11r, Fam171b, Fam180a, Fam229b, Fam25a, Fanci, Fbxo9, Fcgbp, Fgd4, Fgf1, Fgf18, Fgfr2, Flg2, Flrt2, Focad, Foxc1, Frem2, Fst, Fus,
Fxyd3, Fzd3, Galnt15, Gas6, Gata3, Gdpd2, Gfra1, Gjb5, Cox7c-ps1, GM10715, GM10717, GM10718, GM10719, GM10720, GM10721, GM10722, GM10800, GM10801, GM11168, Gm11407, Ccl27al, Gm13722, Gm14735, Gm15501, GM15662,
Gm17131, Gm17132, GM17535, GM17555, GM17571, GM17615, GM21738, GM21750, GM21833, GM21897, GM21962, Gm26992, Gm37102, Gm37515, Zfp582, Gm42669, Gm42718, Gm42785, Gm42857, Gm42927, Gm43498, Gm43540, Gm43960, Gm44578, Gm44715,
Gm45038, Gm94, Gm973, Gnai1, Golim4, Gpc6, Grb14, Grem1, Grk4, H3f3a, H60c, Has2, Hes7, Hexd, Hk2, Hmgn1, Hmgn5, Hopx, Hoxa7, Hpgd, Hrnr, Hsp90aa1, Hspa1b, Hspb8, Id1,
Id2, Id3, Ifitm6, Ift43, Ift57, Ift80, Igdcc4, Igfbp3, Igfbp4, Igfbp5, Ikzf2, Il11ra1, Il16, Il31ra, Ilkap, Inpp4b, Irs1, Itgb6, Itm2a, Kank1, Kansl1l, Kcnj16, Kcnk2, Kcnn3, Kdm6a,
Kif21a, Klf3, Klf4, Krt10, Krt15, Krt23, Krt24, Krt77, Krt80, Krtdap, Ktn1, Lamb3, Laptm4a, Lars2, Lgr6, Lmo7, Lonrf1, Loricrin, Lrba, Lrrc40, Lrrn3, Lsamp, Ltbp1, Ltbp2, Ly6g6c,
Lypd5, Mbnl1, Mcc, Mest, Mfap3l, Mid1, Mitf, Mmachc, Mme, Mnmip1, Moxd1, Mr1, Msx2, mt-Nd2, mt-Nd3, mt-Nd5, Mturn, Mtus1, Mtx3, Muc6, Myh14, Myo9a, Myoc, Naaladl2, Nabp1,
Nasp, Ndufs4, Neo1, Net1, Nfatc1, Nfib, Nipal2, Npnt, Nr1d1, Nr3c1, Nrcam, Nrep, Nrip3, Nt5e, Nudt4, Nxn, Odc1, Oprd1, Ost4, Oxtr, P2ry1, Paics, Paip2, Pde6h, Pdk2,
Pdzrn4, Peg3, Peli2, Pfkfb2, Pfn2, Pgk1-rs7, Phip, Phyhip, Pi15, Pick1, Pign, Pknox2, Plekhg3, Plpp1, Pls3, Plxna2, Pof1b, Pogk, Pole4, Polg2, Pot1b, Pou2f3, Ppargc1a, Ppfibp2, Ppl,
Ppp2r3a, Ppp2r5a, Prdm11, Prlr, Prnp, Psmb1, Ptch1, Ptn, Rab9b, Rad18, Rai14, Rbbp8, Rbbp9, Rdx, Rev3l, Rif1, Rimbp2, Rnase4, Rnaseh2b, Rnasel, Rnd3, Rora, RP23-145I16, Rpl10, Rpl27,
Rpl27a, Rpl29, Rpl9, Rpl9-ps6, Rps6-ps4, Rps6ka6, Rraga, Rrm2b, Rtn2, Rufy3, Rybp, S100a4, S1pr5, Sack1d, Sbsn, Scaper, Scel, Scml2, Scube2, Sdccag8, Sdr9c7, Sema3c, Sema3d, Sema3e, Serpinb11,
Serpinb2, Serpinb5, Serpinb7, Serpinb8, Sfi1, Sgcd, Sgk3, Sh3rf2, Sh3rf3, Shq1, Skint10, Skp1, Slain2, Slc16a7, Slc26a3, Slc39a8, Slc6a6, Slc9b2, Slitrk6, Smad9, Smarce1, Snap91, Snrk, Sod1, Sorbs2,
Sostdc1, Spag7, Spink5, Spon2, Sptbn1, Sptlc3, Ss18, St6galnac5, Stag2, Strip2, Stx1b, Stxbp4, Suco, Susd2, Tacc2, Tanc1, Tceal9, Tdrd1, Tenm2, Tenm3, Tenm4, Tet1, Tfap2b, Tgm5, Them5,
Thsd1, Ticrr, Tigit, Timp2, Tlcd3a, Tmem45a, Tmem72, Tmprss11f, Tmtc1, Tns1, Tns4, Top2a, Trabd2b, Traf5, Trim2, Tuba4a, Tubb4b, Tubg1, Tuft1, Tut4, Tyms, Ugdh, Usp53, Vamp2, Vamp4,
Vat1, Vit, Vldlr, Vti1a, Vwa2, Wfdc21, Wfdc3, Wwp2, Xkrx, Xpo1, Zbtb20, Zc2hc1a, Zc3h15, Zdhhc2, Zfp280d, Zfp37, Zfp457, Zfp644, Zfp950, Zhx3, Zmiz1, Zfp182, Znhit6
